Gene set: ST-4062971
Species: Homo sapiens
Database: Harmonizome dataset LINCS L1000 CMAP Chemical Perturbation Consensus Signatures
Set type: small molecule perturbation
Association: gene-small molecule associations by differential expression of gene following small molecule perturbation
Measurement: gene expression by L1000 assay

Increased expression (1):
- HMOX1 (heme oxygenase 1)

Decreased expression (1):
- PLK1 (polo like kinase 1)
